Gene set: CPC004 VCAP 24H-BRD-A75409952 (wortmannin)-10.0
Species: Homo sapiens
Database: Enrichr library LINCS L1000 Chem Pert
Set type: genes differentially expressed after treatment with a drug or compound
Resource: https://clue.io/

Up-regulated or higher (7):
ATP8A1, BAIAP2, CCNA2, CTRB2, HIP1R, IL15, P2RY2

Down-regulated or lower (86):
- GPATCH3 (G-patch domain containing 3)
- FRAT2 (FRAT regulator of Wnt signaling pathway 2)
- CD86 (CD86 molecule)
- ADCY1 (adenylate cyclase 1)
- BACH1 (BTB domain and CNC homolog 1)
- ACTR5 (actin related protein 5)
- HAMP (hepcidin antimicrobial peptide)
- SACK1E (scaffolding CK1 anchoring protein E)
- LYRM1 (LYR motif containing 1)
- CHIC2 (cysteine rich hydrophobic domain 2)
- GUCA2B (guanylate cyclase activator 2B)
- GK (glycerol kinase)
- BOP1 (BOP1 ribosomal biogenesis factor)
- ACOT13 (acyl-CoA thioesterase 13)
- REEP4 (receptor accessory protein 4)
- DBN1 (drebrin 1)
- ASB1 (ankyrin repeat and SOCS box containing 1)
- FXYD3 (FXYD domain containing ion transport regulator 3)
- DCAKD (dephospho-CoA kinase domain containing)
- CDH18 (cadherin 18)
- ARMC8 (armadillo repeat containing 8)
- ATP5MJ (ATP synthase membrane subunit j)
- CD47 (CD47 molecule)
- ATP6V1D (ATPase H+ transporting V1 subunit D)
- H2AC8 (H2A clustered histone 8)
- COA1 (cytochrome c oxidase assembly factor 1)
- GRK3 (G protein-coupled receptor kinase 3)
- AMH (anti-Mullerian hormone)
- TGFBR2 (transforming growth factor beta receptor 2)
- TIMM17B (translocase of inner mitochondrial membrane 17B)
- C2CD2 (C2 calcium dependent domain containing 2)
- CDC16 (cell division cycle 16)
- CENPA (centromere protein A)
- FUBP1 (far upstream element binding protein 1)
- LAGE3 (L antigen family member 3)
- ACTB (actin beta)
- FRAT1 (FRAT regulator of Wnt signaling pathway 1)
- DNAJC9 (DnaJ heat shock protein family (Hsp40) member C9)
- APPBP2 (amyloid beta precursor protein binding protein 2)
- EED (embryonic ectoderm development)
- GFI1B (growth factor independent 1B transcriptional repressor)
- ANXA11 (annexin A11)
- OXCT1 (3-oxoacid CoA-transferase 1)
- ARAP3 (ArfGAP with RhoGAP domain, ankyrin repeat and PH domain 3)
- SATB1 (SATB homeobox 1)
- BTN3A1 (butyrophilin subfamily 3 member A1)
- ADGRE3 (adhesion G protein-coupled receptor E3)
- MYL9 (myosin light chain 9)
- GMIP (GEM interacting protein)
- GUCY1A2 (guanylate cyclase 1 soluble subunit alpha 2)
- IL1B (interleukin 1 beta)
- STAT5B (signal transducer and activator of transcription 5B)
- CNIH1 (cornichon family member 1)
- DUSP3 (dual specificity phosphatase 3)
- CLDN9 (claudin 9)
- ASPHD1 (aspartate beta-hydroxylase domain containing 1)
- NUS1P3 (NUS1 pseudogene 3)
- APAF1 (apoptotic peptidase activating factor 1)
- FGF18 (fibroblast growth factor 18)
- FOLH1 (folate hydrolase 1)
- ANKRD27 (ankyrin repeat domain 27)
- DLX4 (distal-less homeobox 4)
- CDKL5 (cyclin dependent kinase like 5)
- HROB (homologous recombination factor with OB-fold)
- RECK (reversion inducing cysteine rich protein with kazal motifs)
- LSR (lipolysis stimulated lipoprotein receptor)
- KIFBP (kinesin family binding protein)
- PKLR (pyruvate kinase L/R)
- PSME2 (proteasome activator subunit 2)
- ZC2HC1C (zinc finger C2HC-type containing 1C)
- CES3 (carboxylesterase 3)
- CD84 (CD84 molecule)
- PTPRC (protein tyrosine phosphatase receptor type C)
- ARL1 (ARF like GTPase 1)
- CIAO3 (cytosolic iron-sulfur assembly component 3)
- AMD1 (adenosylmethionine decarboxylase 1)
- BAD (BCL2 associated agonist of cell death)
- P4HA2 (prolyl 4-hydroxylase subunit alpha 2)
- COL5A1 (collagen type V alpha 1 chain)
- GPX7 (glutathione peroxidase 7)
- FGFR2 (fibroblast growth factor receptor 2)
- GATA3 (GATA binding protein 3)
- DEGS1 (delta 4-desaturase, sphingolipid 1)
- ATP6V0A1 (ATPase H+ transporting V0 subunit a1)
- FERMT2 (FERM domain containing kindlin 2)
- CNOT4 (CCR4-NOT transcription complex subunit 4)
